Gene list: PRPF31
Species: Homo sapiens
Database: Harmonizome dataset CM4AI KOLF21J CRISPRi Gene Perturbation Atlas
Description: pre-mRNA processing factor 31. This gene encodes a component of the spliceosome complex and is one of several retinitis pigmentosa-causing genes. When the gene product is added to the spliceosome complex, activation occurs.[provided by RefSeq, Jan 2009] (NCBI Entrez Gene Database, 26121)
Set type: gene perturbation
Association: gene-gene perturbation associations by differential expression of gene A following perturbation of gene B
Measurement: gene expression by RNA-seq

Increased expression (72):
- ZNF654 (zinc finger protein 654)
- CDCA5 (cell division cycle associated 5)
- STK38L (serine/threonine kinase 38 like)
- MKRN1 (makorin ring finger protein 1)
- TNFRSF10A (TNF receptor superfamily member 10a)
- PARVA (parvin alpha)
- ARRB2 (arrestin beta 2)
- SMYD4 (SET and MYND domain containing 4)
- ABHD18 (abhydrolase domain containing 18)
- PSMG1 (proteasome assembly chaperone 1)
- NUP50 (nucleoporin 50)
- MOCS1 (molybdenum cofactor synthesis 1)
- SF3B4 (splicing factor 3b subunit 4)
- SVIL (supervillin)
- CCDC141 (coiled-coil domain containing 141)
- MED7 (mediator complex subunit 7)
- SLC7A5 (solute carrier family 7 member 5)
- B2M (beta-2-microglobulin)
- SLC30A1 (solute carrier family 30 member 1)
- RAB13 (RAB13, member RAS oncogene family)
- ABCE1 (ATP binding cassette subfamily E member 1)
- MCC (MCC regulator of Wnt signaling pathway)
- METTL2B (methyltransferase 2B, tRNA N3-cytidine)
- DRG2 (developmentally regulated GTP binding protein 2)
- MBTPS2 (membrane bound transcription factor peptidase, site 2)
- ASPH (aspartate beta-hydroxylase)
- CSKMT (citrate synthase lysine methyltransferase)
- HACL2 (2-hydroxyacyl-CoA lyase 2)
- ZNF444 (zinc finger protein 444)
- KCNQ3 (potassium voltage-gated channel subfamily Q member 3)
- DENND2B (DENN domain containing 2B)
- DCTPP1 (dCTP pyrophosphatase 1)
- POLR1E (RNA polymerase I subunit E)
- SLC35E1 (solute carrier family 35 member E1)
- PPP2R1B (protein phosphatase 2 scaffold subunit Abeta)
- EIF5AL1 (eukaryotic translation initiation factor 5A like 1)
- GPC2 (glypican 2)
- IRAK1BP1 (interleukin 1 receptor associated kinase 1 binding protein 1)
- MCCC1 (methylcrotonyl-CoA carboxylase subunit 1)
- SYNC (syncoilin, intermediate filament protein)
- HSPA13 (heat shock protein family A (Hsp70) member 13)
- HLTF (helicase like transcription factor)
- PSMB7 (proteasome 20S subunit beta 7)
- KDM3B (lysine demethylase 3B)
- MON2 (MON2 regulator of endosome-to-Golgi trafficking)
- ODC1 (ornithine decarboxylase 1)
- SHMT2 (serine hydroxymethyltransferase 2)
- NOP56 (NOP56 ribonucleoprotein)
- CETN3 (centrin 3)
- AAAS (aladin WD repeat nucleoporin)
- ALS2 (alsin Rho guanine nucleotide exchange factor ALS2)
- SHISA6 (shisa family member 6)
- VGLL4 (vestigial like family member 4)
- BTBD7 (BTB domain containing 7)
- BCLAF3 (BCLAF1 and THRAP3 family member 3)
- CRY1 (cryptochrome circadian regulator 1)
- EPB41L5 (erythrocyte membrane protein band 4.1 like 5)
- LARP7 (La ribonucleoprotein 7, transcriptional regulator)
- ELMO1 (engulfment and cell motility 1)
- GAREM1 (GRB2 associated regulator of MAPK1 subtype 1)
- ANKRD9 (ankyrin repeat domain 9)
- ARMH4 (armadillo like helical domain containing 4)
- KALRN (kalirin RhoGEF kinase)
- TMEM216 (transmembrane protein 216)
- C1orf35 (chromosome 1 open reading frame 35)
- PSME3 (proteasome activator subunit 3)
- NRM (nurim)
- RNF20 (ring finger protein 20)
- TRAPPC9 (trafficking protein particle complex subunit 9)
- ADCY3 (adenylate cyclase 3)
- GINS2 (GINS complex subunit 2)
- MBD4 (methyl-CpG binding domain 4, DNA glycosylase)

Decreased expression (156):
AFG2A, FXR1, ANK2, ENY2, UBE2L3, SF3B2, PALS2, CSNK2B, ARL5A, TRIO, LAMTOR1, PNN, SFRP1, MRPL3, SRPK1, ZNF589, CACNA1A, TXNRD1, ZMYM2, ABRACL, ROR1, PLXDC2, ADCY2, SBF2, YWHAH,
MAP4K3, PTP4A2, EXT1, UQCRB, C1GALT1, RNF220, FLT1, MTAP, HDLBP, ROBO1, CTNND1, KCTD8, UST, WTAP, TMEM256, IPO7, LSM14A, GPR176, EIF3F, LYAR, TNKS2, DLGAP1, UBE2E2, MACROH2A1, STAT3,
KNOP1, ARF3, UBAP2, PIP4K2A, TMPO, R3HDM1, ADK, FNBP1, EIF4G1, RPS25, URI1, EIF1AX, GMDS, WWC2, CNOT1, PCNX1, RIF1, SLC16A1, AURKAIP1, TAGLN, FAM169A, EXOC6B, HYCC1, NDC1, ARFGEF1,
MAT2A, RDX, TBC1D22A, AP1S2, LPP, MRPL32, ZNF90, GATAD2B, FAM133B, ERP29, ARL6IP6, ZNF721, TJP1, COX8A, CTTNBP2, ANKIB1, DDX1, CCNG1, ORC2, NQO2, DAZAP1, TPD52, PPP1R9A, MGST1, EPB41L2,
GLG1, ZFP36L2, PFKP, COPE, CHCHD2, ITGB1, KIF2A, TIAM2, EIF3M, TRIR, UBE2D3, FAT3, HSPA9, ACTN1, UNG, SH3BGRL3, ARMC9, CLSTN1, SMG7, WWTR1, LYRM4, TMEM132B, UBE2F, FASN, RRP1B,
ROBO2, MYO1E, ARL15, ACTN4, FBXW7, CWF19L2, ZNF618, SALL4, MOSMO, MACF1, ARIH2, PA2G4, TAF9, HMGA2, HMGB2, TDRP, CEP57, MYSM1, SERBP1, RFX7, TJP2, DRAP1, JAZF1, RFWD3, YWHAB,
TTF2, RBM39, RSL1D1, ANKRD28, RCC2, BRAF
